# A549 ELLAGIC ACID 10NM 24H

Organism: Homo sapiens
Source: Enrichr library Sciplex Drug Perturbation Signatures 2025
Set type: genes differentially expressed after treatment with a drug or compound
Resource: https://jaspar.elixir.no/

Up-regulated or higher (499):
GABRB3, CCDC9, MYL12A, UNKL, UBE2L3, MYT1, SERPINE1, MBTD1, HSPB1, SH3BP5, TLN1, SPATS2L, GCLM, MIS18BP1, GCN1, IFT43, CCT5, CLINT1, CDIN1, CAMK1D, YARS2, ERRFI1, FAM120A, GPC1, RSF1,
MUC5B, TADA2A, PUM1, PTOV1, EIF4G3, HCFC1, ARHGAP11B, SNUPN, PKM, SRP54, KDM4A, SRRT, GLRX3, HSP90AA1, PTGES3, MTUS1, SEL1L, MSH6, EMC7, MDM2, USP14, HSP90AB1, SPC25, GNPDA1, RPL28,
PTPRA, BSG, NME1, CTCF, ABHD17B, RPL8, ROCK2, RNF138, BRD4, ZNF217, FTL, UBALD1, CACNB4, NCAPG2, ZYX, ZNF43, CCDC47, ATXN10, PHB2, VCAN, RAD18, IRS2, PTMA, NRP1, DCAF12,
AKR1C2, MCM4, UGDH, FADS2, CC2D1A, PPHLN1, WWC1, PEBP1, CEP89, GRIN2D, MAPK9, DIS3, EIF3M, KRT19, RPL32, HLTF, VPS41, WAC, TUBA1B, NDUFB10, RYK, STK24, ACTG1, CYBA, NDUFB2,
ECI1, PGRMC2, YARS1, PDS5B, NRF1, HSPA4, MARCKS, IKBIP, RAB6A, MUSK, UBR5, TGFBRAP1, OAZ1, AFF1, SPRED2, NUP93, YWHAB, DNMT1, AHSA1, RPS29, NLN, WWP1, RAD51B, SRR, KPNA6,
TEAD4, PLCH1, FBXO17, CPNE8, NCAPD2, NAA15, RASSF8, ATP8B1, PPM1G, CTSD, TIMM50, E2F7, ALDH1A1, ATAD2, PMEPA1, GAPDH, FANCI, MED15, TUFM, ITGAV, VPS72, KRT8, DCTN2, MAP4K4, LDLR,
PLOD3, AFG3L2, ASCC3, SLC25A16, NUP205, CALR, CYP20A1, RAB31, MASTL, ARPC3, GINS1, CA12, KMT2C, MAZ, ITSN2, KPNA2, WNT7B, UBR4, HMGB1, RRM2B, ECSIT, DOCK5, SLCO3A1, ARB2A, VIM,
SPINDOC, RRP7A, PIGF, ATXN1, LARP1, ESCO2, ATP1B1, SMARCC1, TMEM209, IRF3, AP2S1, COX7A2, APLP2, PRKCA, TCAIM, TMED3, KIF11, RBL1, LTBP3, SIK3, CST3, FBH1, DDOST, MDH2, RORA,
ATG13, KATNIP, PSMA7, CALM2, CENPF, MAP4K5, MFSD8, DNM1L, LMNB2, ARID1A, POLR2I, RHOC, METTL2A, MTCL2, IGF2BP3, ENO1, ANXA4, TRMU, SLC35D4, ATP9B, LSM14A, NRCAM, NSMCE1, HSD17B10, SNRPB,
RSPO3, ASPM, NONO, RPL31, COX7A2L, PRKDC, CLPTM1, AFF4, GLB1, SCAF11, MFSD6, COG5, SACK1D, VPS13B, CALD1, SENP1, TAF3, ASH1L, THADA, SRRM2, SPTAN1, HSPH1, COX6B1, TPM3, SWAP70,
LIMA1, MINDY2, GMDS, RPS8, ELOB, ACTR1A, MACF1, LINGO2, ZBTB38, BAZ1B, PRMT1, TAPBP, IRAK1, PRR11, CHCHD3, H3-3B, SUPT6H, MACROD2, SLC3A2, PTGES2, DST, NUDC, PARVA, VTI1A, LRRFIP1,
PCLAF, SEC23IP, FNBP4, RPL37A, RPL19, HMGN3, JMJD1C, AKR1B10, LOC112694756, EIF3E, STAU1, CSNK1A1, KRT81, TMEM164, PBX1, RPS5, DHDDS, KIAA1217, TEAD1, HADHB, SND1, EIF3B, LIN52, UNC45A, CCNI,
ACLY, EXOC5, TUBGCP5, NR6A1, AAK1, PLD3, NPTN, MVP, CUL4A, PPFIA1, NEDD9, IPO7, HMGA1, TUBB, TUBB4B, ZNF532, ACOT7, RALY, BTRC, TXN2, ANXA1, RGS17, FARP2, SLC23A1, ALDH3A1,
GTF2F1, ESYT1, DZIP1, RAB7A, RAD23A, BFAR, RARS1, SEPTIN9, TK1, HSDL2, IGFBP4, PHF20, SUMO2, MEF2D, TASP1, SRPK2, RAP1GAP, BUB1, RPS17, ATP7A, DPYD, ADAM9, AURKA, NUCKS1, KDM2A,
CADM1, PRDX1, STIM1, EDN1, BICC1, RANBP17, DDX56, AKR1C1, PDIA3, RRP1B, DOCK7, SFTPA2, KIF3B, DDX3X, RPS4X, RRBP1, GNB1, SERINC3, RFX7, RPL23A, TPI1, DHCR7, CBX5, AP1S3, BCL11B,
PRKCE, TONSL, MPG, BAZ2A, LMO7, ABTB3, PTBP1, LCORL, TOP2A, TBC1D16, DESI2, STIP1, LPP, TPM2, TMEM41B, RNF24, ATP2A2, RALGAPA1, DDX39A, INTS8, MKI67, HACD3, MACROH2A1, DIXDC1, PM20D1,
CLN6, PREPL, ZNF431, POLR1A, CLHC1, ATP5F1E, RCOR1, MARK3, LMNA, SPECC1, RBM47, FBXO11, LCLAT1, CYB561, UNC93B1, CALM1, HSPA9, ENOSF1, COX6A1, EDEM2, EZR, VDAC2, HILPDA, H4C3, TMED7,
UQCRH, FLNA, PRXL2A, FLNB, SFPQ, SNAP25, MSI2, TRAPPC12, SMG1, LITAF, KRT18, DDX23, DNAJC3, DARS1, UBE2M, NUP155, NPEPPS, HPGD, LBR, NHERF1, UBTF, POLR2L, CENPE, RPL27, RPS20,
ARL6IP5, SPATS2, VASP, TTC7A, TSPAN4, MAP3K20, CNOT6L, EIF4G1, ANKRD17, TPX2, ARPC5, MAF1, CDH2, ITCH, PCDHB16, CREBBP, FTH1, NAXE, SYTL2, TRAM1, FGFR1, PDS5A, SET, NAA25, ANLN,
MED14, UBXN4, DSTYK, UBR1, VCL, TAF15, TBX18, SLC35B4, EPRS1, ALG13, KDELR1, EMP3, THUMPD2, HSPA5, HADHA, EVPL, PLEC, VIRMA, VMP1, RPL4, AKR1C3, TSPAN14, EIF4B, GCC2

Down-regulated or lower (499):
AARS1, AATF, ABCB7, ABCC1, ABCC3, ABHD2, ABHD3, ACACA, ACTR2, ADAM10, ADAM17, ADD3, AGFG1, AGO3, AHI1, AHNAK, AHNAK2, AKAP10, AKAP13, AKT3, ALCAM, ANAPC7, ANKMY1, ANKRD13C, ANKRD27,
ANKRD28, AOPEP, AP1G1, APP, APPBP2, AQR, ARHGAP26, ARHGAP32, ARHGAP5, ARHGEF28, ARID4B, ARIH1, ASAP1, ASAP2, ASPH, ASXL1, ATF7IP, ATP5MC2, ATP6V0D1, ATXN2, AVL9, B4GALT5, BAIAP2L1, BCAS3, BCL2L1,
BIRC6, BMP6, BMPR1B, BRF1, BTBD9, C1GALT1, C2CD5, CACNA1D, CACNA2D1, CACNG8, CADM2, CAMK2D, CAMKMT, CAPN2, CASK, CCDC57, CCNY, CCT2, CD46, CDC42SE1, CEMIP2, CENPB, CEP170, CERS6, CERT1,
CHD3, CHD7, CHPT1, CKAP4, CKAP5, CLASP2, CLIP1, CLIP4, CNKSR3, CNTN1, CNTNAP3B, COBL, COL27A1, COL4A5, COLGALT1, COMMD1, COP1, COPA, CORIN, CP, CPEB4, CPLANE1, CPSF3, CRADD, CRK,
CSGALNACT1, CSTPP1, CTSA, CUX1, CYB5B, DAG1, DAPK1, DENND5A, DENR, DGUOK, DHX29, DHX32, DIAPH3, DIP2B, DIS3L2, DNAJC1, DNPEP, DOCK4, DRC8, DUSP16, DYRK1A, EAPP, EBF1, ECT2, EFNA5,
EGLN1, EHBP1, EIF3A, EIF3H, ELK4, ELL2, EML4, EMSY, ENAH, EPC2, EPS8, ERBIN, ERC2, ERCC6L2, EREG, ETFA, ETV6, EXOC6, EXT1, FAF1, FAM107B, FAM222B, FANCL, FARSB, FBXL2,
FBXO34, FCGBP, FCHSD2, FGA, FHIT, FN1, FOCAD, FRAS1, FRMD3, FRYL, FTO, GABARAPL1, GALNT15, GANAB, GCNT2, GIPC1, GLG1, GLYR1, GNB5, GOLGA4, GOLT1B, GOSR1, GPCPD1, GPHN, GPRC5A,
GRAMD1A, GRAMD1B, GSR, GTF2I, GULP1, HEATR5A, HECTD1, HECTD4, HIF1A, HIP1, HIPK2, HNRNPC, HOOK3, HP1BP3, HS2ST1, HSPD1, IBTK, IGF1R, IGFBP3, IGSF1, IL18, ITFG2, ITGB1, ITGB5, ITM2C,
JARID2, KATNBL1, KCNT2, KDM5B, KIAA0232, KIF13B, KLF3, KPNA1, KYNU, LCOR, LDHB, LDLRAD4, LEPROT, LGALS12, LGR4, LIMD1, LMTK2, LPGAT1, LRBA, LRP5, LRP6, LTBP1, LTBP4, LTBR, LUC7L,
LUC7L3, LUZP1, MAML2, MAML3, MAP3K14, MAP3K21, MAP4, MAP4K3, MAPK8IP3, MAPKAP1, MATR3, MBTPS1, MED27, MEGF8, MEGF9, METAP2, MICU1, MKLN1, MPRIP, MRTFA, MSRB3, MUC5AC, MYCBP2, MYO10, MYO1E,
MYO9A, MYOF, N4BP2L2, NBEAL1, NCOA2, NCOA3, NCOA7, NCOR1, NECTIN2, NEDD8, NF1, NFAT5, NFX1, NHP2, NIPBL, NIPSNAP1, NOP56, NPAS2, NR1D2, NR3C1, NRAS, NSMCE2, NT5C2, NTN4, NUCB2,
NUP153, OGA, OPA3, ORAI2, OSBPL9, PAIP2, PAK4, PARD3, PARD3B, PARG, PARN, PCCA, PCDH9, PCM1, PCNX2, PCSK5, PCYOX1, PDE3A, PDE4D, PDE8A, PDLIM5, PDZD8, PER2, PHF21A, PHIP,
PHKB, PHLPP1, PIAS1, PITPNA, PITPNB, PLCB1, PLEKHA6, PLEKHM3, PLOD1, PLXND1, PMS2, POC1B, POLR2A, POLR2E, POU2F1, PPFIBP1, PPP1CA, PPP1CB, PPP1R12B, PPP2R2C, PPP2R3C, PPP4R1, PPP6R3, PRIM2, PRKAG1,
PRKRIP1, PRKX, PRPF8, PSD3, PSMA3, PSMB7, PTDSS1, PTGR1, PTPN12, PTPN4, PTPRM, PUM2, PUS7, R3HDM1, RAB10, RAB11FIP1, RABEP1, RACK1, RALGPS2, RANBP2, RASAL2, RB1CC1, RBMX, RC3H2, RDX,
RERE, RFX2, RHPN2, RILPL1, RIN2, RNF121, RNF145, RNF34, RPL5, RPS6KC1, RPTOR, RTN3, SAMD4B, SCAF8, SCAMP1, SCAMP2, SCYL2, SDCCAG8, SEC11A, SEC31A, SEL1L3, SEMA3C, SERINC5, SESTD1, SETD5,
SGMS1, SGO2, SH3KBP1, SH3PXD2A, SH3RF1, SH3RF2, SHANK2, SKAP2, SLC12A2, SLC25A2, SLC35F3, SLC38A1, SLC39A11, SLC41A2, SLC6A6, SLK, SMAD2, SMAD3, SMOX, SMYD3, SNRNP70, SNTB2, SNW1, SNX1, SNX4,
SNX9, SPG11, SPG21, SPIDR, SPNS1, SRGAP1, SRSF4, SSH2, SSR1, STAG2, SUPT5H, SYNCRIP, SYNJ2, SYNRG, SYT1, TAF1, TAF12, TAX1BP1, TBC1D8, TBK1, TBL1XR1, TCF12, TESC, TET3, TFPI,
THSD4, THSD7A, TIAM2, TM4SF1, TM9SF3, TMBIM6, TMC5, TMCC1, TMEM123, TMEM245, TMEM65, TMOD3, TMTC2, TNPO1, TNPO2, TNRC18, TNRC6B, TNS3, TOGARAM1, TOM1L1, TOPBP1, TP63, TRAF3, TRIO, TRPM7,
TSLIG1, TSNAX, TTC19, TTC28, TUBA1C, TXNDC12, TXNRD1, UBAP2, UBASH3B, UBB, UBC, UBE2E2, UBE2K, UBE2R2, UBE2Z, UBE3C, UBXN2A, UCK2, USP25, USP34, USP36, USP4, USP53, USPL1, VAPA,
VPS54, VPS8, WDHD1, WDR43, WDR44, WWOX, XBP1, XPO1, XRN1, YAP1, YTHDF3, ZBTB20, ZC3H3, ZC3H7A, ZCCHC7, ZER1, ZFAND5, ZFHX3, ZMIZ1, ZNF277, ZNF609, ZSWIM5, ZSWIM6, ZZZ3
